Set: CDK4
Organism: Homo sapiens
Source: Harmonizome dataset LINCS L1000 CMAP CRISPR Knockout Consensus Signatures
Set type: gene perturbation
Association: gene-gene associations by differential expression of gene A following perturbation of gene B
Measurement: gene expression by L1000 assay
cyclin-dependent kinase 4. The protein encoded by this gene is a member of the Ser/Thr protein kinase family. This protein is highly similar to the gene products of S. cerevisiae cdc28 and S. pombe cdc2. It is a catalytic subunit of the protein kinase complex that is important for cell cycle G1 phase progression. The activity of this kinase is restricted to the G1-S phase, which is controlled by the regulatory subunits D-type cyclins and CDK inhibitor p16(INK4a). This kinase was shown to be responsible for the phosphorylation of retinoblastoma gene product (Rb). Mutations in this gene as well as in its related proteins including D-type cyclins, p16(INK4a) and Rb were all found to be associated with tumorigenesis of a variety of cancers. Multiple polyadenylation sites of this gene have been reported. [provided by RefSeq, Jul 2008] (NCBI Entrez Gene Database, 1019)
Link: https://ncbi.nlm.nih.gov/gene/1019

Increased expression (250):
CXCL8, IFI27, TACSTD2, LCN2, TM4SF1, BHLHE41, ISG20, KRT17, GPRC5A, TNFSF10, ISG15, KRT14, SERPINB2, XIC, CRYAB, SAT1, TUBB2A, DEFB1, TRIM29, HMOX1, AQP3, BBOX1, ANXA1, IL1B, AREG,
H2AC6, ATF3, MVP, POSTN, GPR137B, S100A9, KRT6A, AKR1C2, UCHL1, IL1RN, MX2, ECM1, KLK10, KLK7, KRT5, RGS4, YPEL5, SPRR3, H2BC5, MT1X, GADD45A, SLC18A1, CSTA, KLK11, MT1F,
KLK6, IFI6, IFIT3, SIK1, DOK5, PLAUR, BIK, BAMBI, FGF1, ANXA2P2, LAMC2, IFIT1, MX1, KRT6B, DSP, PHLDA2, SPRR1B, SLPI, GJA1, PLAT, S100A11, CLIC5, SP100, FTH1, S100A8,
LYPD1, MAFB, RELB, HSPB8, CX3CR1, S100P, SPRR2B, ST6GALNAC2, HTRA1, CDKN1A, BCL3, VCAN, THBS2, PLK2, LBH, HSPA1A, INPP4B, CLDN10, MT1E, CAST, SPRR1A, SLC1A1, SERPINA1, MT1G, EGFL6,
TRIP6, MAP1LC3B, SPON1, AKR1C1, OPTN, PTHLH, NMRK1, CFB, MUC16, TSC22D1, NEBL, ZMAT3, COL4A5, AKR1B10, AHNAK2, NAMPT, IRF7, SEMA5A, SQSTM1, LYPD3, STC2, ABHD4, CTSD, GRB7, KYNU,
HMGA1, KLK8, SCGB2A1, FXYD3, KRT13, SGK1, F2RL1, FOLR1, SLC2A6, FOSL2, NEU1, PPP1R15A, MSMB, PLEKHB1, HOMER3, WIPI1, KRT7, RIPK2, MYOF, COL6A3, KLHL24, IFI44L, FN1, RGCC, APOL2,
CD9, TSPAN1, GPER1, SLC2A1, APOL1, MIR22HG, TCIM, RNASET2, KRT23, LOXL2, GULP1, ADAMTS1, LPAR1, TAP1, CXCL10, ZNF185, MT1HL1, CCL20, RIGI, MSLN, PFKFB3, ELF3, COQ10B, AQP1, MAFF,
SERPINB1, P4HA2, S100A12, DDX10, UBE2L6, CD74, IL32, CRABP2, SOD2, PIP, BBLN, AHNAK, PDZK1IP1, PRAME, FMO1, KRT16, CA12, POLDIP2, DYNC1I2, CYB5R1, ZYX, UPK1B, JAG1, CDH6, NQO1,
TIPARP, RAB11FIP1, ABCA1, MEIS1, IER3, NTRK2, DNAJB9, SPATS2L, FADS3, CYP4B1, OAS1, SAMD9, PITX3, DDA1, STX12, FAM107A, MDK, MT1H, STAT1, LMCD1, RFTN1, SRPX2, MYO1C, PLK3, TCN1,
ALOX5, ZBED2, LY96, FSCN1, JUNB, RND3, LAMB3, SUGCT, OAS2, TRIM22, PON2, IKBKE, SLC7A11, GRAMD2B, KLK5, DRC9, TFPI2, SP110, SERPINB8, ZC3H12A, MMP7, IFIH1, HERC6, BCL2A1, TRIM16

Decreased expression (250):
CDK4, RPS4Y1, USP7, HMGB2, KIF20A, ASPM, DLGAP5, TMEM106C, TYMS, NDC80, PRC1, CCNA2, POLE2, KIF14, TNFSF13B, PRIM1, HOXC6, FOXM1, KIF11, BIRC5, FBXO5, GNA11, CDKN2C, CCNB2, TMSB15A,
SKP2, ENPP2, NEMP1, CENPF, OIP5, NUSAP1, LMNB1, NEK2, TMPO, NUCKS1, CDC20, GINS2, CDKN3, HELLS, CDK1, YEATS4, RACGAP1, CCNF, PTTG1, PCNA, RRM2, UBE2C, SPC25, HMGB1, TOP2A,
TSFM, AURKB, ANP32E, USP1, KIF15, TIMELESS, ATP8A1, STMN1, GTSE1, NUP107, HMMR, EZH2, LBR, HNRNPA3, SMC4, ZWINT, SUB1, PBX1, SLC37A4, CEP55, CEBPA, NELL2, DHFR, TXNIP, DEK,
RAD51AP1, TRMT5, MCM2, KNTC1, KIF18B, LMNB2, UBR7, NTS, SHMT2, DBF4, MPHOSPH9, NCAPH, TTK, SDC2, MCM5, FANCI, DEPDC1, PRKCB, CIT, MAD2L1, NCAPD3, SYNE2, ESPL1, H2AX, FEN1,
SRSF7, PSIP1, NETO2, SMCHD1, CENPU, HNRNPA1, PSRC1, LUC7L3, NEIL3, PAXIP1, BCHE, UNG, ASF1B, IMPA2, H2AZ1, CCNE2, RNASEH2A, TK1, BCLAF1, GINS1, OXCT1, PIMREG, PCSK1, EIF1AY, MPPED2,
OLFM1, BUB1, MKI67, KIF4A, COQ8A, MCM3, FANCL, PBK, LGR5, TRA2B, CTDSP2, PGAM1, ICMT, MCM6, SNRPA, KIF23, PXMP2, CDCA3, NSD2, DUT, C7, CCL19, MARS1, LGALS13, RFC3,
POLE, ARL6IP1, PLK1, TMT1A, CDC25B, CDC7, CKS1B, SRSF1, SHCBP1, DNMT1, NCAPG, CBX5, RFC4, MTHFD1, AURKA, GET1, FUS, RAD21, HAUS4, RPS6KA5, NCAPG2, UBE2S, SUV39H1, TIA1, ZDHHC6,
PAN2, KDM5D, ADCY1, TBC1D16, MDFIC, PTCH1, DPYD, SAXO6, CENPM, LIG1, REEP1, HNRNPH3, TMEM109, CCNB1, PCLAF, ARG2, RPA3, ANGEL2, NUP37, PARPBP, LMO3, SPAG5, GPSM2, IGFBP1, ITGB3BP,
DNAJC9, TACC3, ATF1, SNRPF, TPX2, TROAP, PCF11, ZNF586, CD1E, USP13, IARS2, INPP5A, GRB14, SNRPB, HNRNPA2B1, YKT6, HADHA, PTGIS, SMC1A, HNRNPM, RANBP1, PER3, RBBP7, EEF1AKMT3, BARD1,
FUBP1, IPO9, HNRNPR, CDCA4, SPDL1, ELP1, METTL1, MYBL2, PTGES3, CDC25C, NFYB, RMI1, TARDBP, KRR1, BCL2, SLC3A1, FAM3C, INSM1, GRIA2, NCAPD2, CEACAM5, HMGN2, SETBP1, PLK4, NHS
